Gene set: SA-1460136
Species: Homo sapiens
Database: Enrichr library LINCS L1000 Chem Pert Consensus Sigs
Set type: genes differentially expressed after treatment with a drug or compound
Resource: https://maayanlab.cloud/sigcom-lincs/#/Download

Up-regulated or higher (247):
TAF15, APOH, SNX1, ATP10D, AKAP12, SOAT1, LEPR, KLK2, PCDH9, TMEM176A, CTSC, ACTG2, TOR1AIP1, ALB, SASH1, PKN1, TACSTD2, CBX6, NR2F2, SERPINF1, TNC, HPN, IFI6, RBPMS, SLC3A1,
CCDC198, CYP1B1, FAM149A, CALML3, GLYAT, ACSM3, FOXG1, SCRG1, EIF5B, ARHGAP6, DEPP1, KRT5, ARMCX1, PTP4A3, SEMA4C, MMP7, APCS, NUDT9, RBP4, TSPAN8, LBP, PLCB1, CSRP1, DMD, SLC37A4,
FHOD3, HELLS, CCL19, APOM, ACTA1, SUOX, ZBTB20, RERE, MT1G, AGTR1, CORO1A, SGK1, SERPINF2, NR1H4, GUCY1A1, ALDH1L1, HSPA2, ABCC4, DPYD, CFB, KCTD5, LMNB1, KIF14, IDH2, SPINK2,
ABCA8, ZSCAN18, TOP2A, EREG, CRYBG1, BHMT, SLC17A3, TAGLN, FXR1, CXCL14, PPP1R1A, FKBP5, NPY, ALDH1A1, TRIM22, LRRFIP1, NARF, GSTT1, SF3A2, NES, APOB, CRYAB, GLUL, EIF1AY, TXNDC9,
SHMT1, CTSZ, AGT, UGT2B4, HBZ, CYP27B1, C7, CDK4, CLU, KRT23, CADM1, FARP1, GLDC, RBBP8, NAV2, SLC47A1, TPM2, PIPOX, MVP, CDH16, IL1R1, HGD, RNASE6, ALDH8A1, PLG,
CFH, C3, IGFBP1, AOC3, IFIT1, STAP1, TF, PLA1A, MAOB, UCP2, ITIH2, AMACR, PTER, DEFB1, VWA5A, HSPA1A, TLR4, DPYS, NUDT4, MX1, DES, GAPDH, PCP4, POSTN, ST6GAL1,
RBM47, CNDP2, LPXN, CYP3A5, WWP2, TNS1, WDR13, ACAT1, SFN, HCLS1, ADA2, TSPAN1, IL27RA, PDK4, PAH, KANK1, SPARCL1, ID4, CRP, HDAC9, APOA2, HMGN3, MICB, FXYD2, BCAM,
PCCA, TMX4, TMEM176B, MAL, PLN, CNN1, RGS5, MGP, KRT15, NFKB2, ASGR2, PLPP1, CDC20, KLK3, ZBTB16, LIMS1, MYH11, CSRP2, SYNM, FUCA1, SERPINA1, MACF1, EIF5A, GPX3, REG1A,
STAG2, MSMB, GTPBP8, ABAT, ABCB1, ASRGL1, NEDD9, SORBS1, UBAC1, ISG15, CCR2, IGFBP6, MYL2, COBLL1, SLC27A2, TNFSF10, AQP1, DKK1, CP, KRT14, APOBEC3B, SELENOP, AHSG, AQP3, KLHL21,
MT1X, HGF, MYL1, KIT, USP22, CCDC47, APOD, CFI, LDHB, AREG, BHMT2, IGFBP5, FHL1, C4BPA, TNNC1, HEY1, SLCO4C1, PTN, WWTR1, TSPYL5, ARHGDIB, CX3CR1

Down-regulated or lower (244):
YWHAQ, PEA15, ETS2, PEG3, GSDMB, SPATS2, POU4F1, CRABP2, CHAC1, HEATR1, TXN, ABCG1, RGCC, ST6GALNAC5, MMP12, NCF2, COLEC12, DNM3, NSG1, TWIST1, PYCR1, CLDN6, PRRG1, TSPAN5, SRD5A1,
KRT7, RAB23, ARPC5, HSD17B2, S100A12, SLC48A1, IRS2, HK2, SERF2, AP3S1, NOTCH3, WDR41, ZNF354A, ARF4, MTMR11, P2RX5, AP1M2, CDS1, ELANE, BHLHE41, NCK1, SRPX, FA2H, GPM6B, MAP1LC3B,
CEACAM6, ITGA6, EVI2A, GZMA, S100A9, MRPS16, SLC2A1, FLNB, RPS6KA2, RCHY1, HPSE, LHPP, GLRX, RPL26, PPBP, GREM1, ALOX5AP, DCK, WNT5A, EDF1, CNIH1, MSLN, MREG, PARP2, AZU1,
PLEK, ANXA3, MMP8, KRT19, ARAP2, TCN1, LOXL2, ATF3, MMP11, ITGAE, NRBF2, BEX3, PRTN3, CHST1, COL7A1, SCG5, GAS1, CXCL10, GALNT12, GMFB, RAB9A, ARPC3, GNLY, BPI, CCL8,
FABP4, PRKAR2B, CA2, SLPI, UGT8, PCLO, RNASE3, COL11A1, STX1A, S100A8, CCDC6, CEACAM8, EGFL6, FCGR2A, COL5A1, TM2D1, SKAP2, ADAM12, RHOF, RAD51C, SI, SLC7A11, CLC, CTSG, ASNS,
OLFML2A, ADAT1, TMEM158, CXCL13, BASP1, FXYD5, PLAUR, BAALC, CHI3L1, NOP10, KRT8, PTP4A1, TFAP2A, TRIM36, CXCL1, CITED2, TRAM1, SHTN1, LDOC1, SRGN, MS4A3, CNTNAP2, BEX1, DNAJA3, PGM1,
STXBP6, CNOT6, RGS1, IGF2BP3, PELI2, SEMA3C, TMEM59, SCD, CD99, FCGR3B, S100P, IL1RAP, KCNJ2, PLCG2, ANTXR1, TCEA2, ABHD4, GPM6A, LIMA1, NREP, HSPA13, DEFA4, ITGAM, SLC31A2, ZNF184,
MYRF, ASAP2, TMED10, LOX, CEMIP, PLK2, PRKCD, NELL2, NAMPT, FBN2, NXN, TRIM16, CCL5, TPD52, RAB5IF, CLMN, SLC39A14, PLAU, PPID, RAB32, CCNB1IP1, ZNF711, ACKR3, KIF2A, OAZ1,
GBP1, GALNT7, CEBPG, SLC16A1, MNDA, CXCL8, FTH1, ANXA10, GOLM1, GSTM3, COL10A1, NKX2-2, WASHC4, EIF1B, RAB25, MARCKS, TFRC, CKLF, PRSS3, ARHGEF2, EIF5, CACNA1A, MAPK1IP1L, GABARAPL2, CAMP,
ARL8B, HOMER3, TNFSF4, TSC22D2, EGLN3, GABRE, PDZD2, NQO1, DDIT3, DCAF10, SLC75A1, CDCA4, LPAR1, HMOX1, FXYD3, FBN1, PLAT, HBB, CALB2
